Genes Up-Regulated In dSPNs Of zQ175DN Vs WT PMID32681824
Homo sapiens, Enrichr library HDSigDB Human 2021

Study: PMID:32681824
Set type: gene signatures collected for Huntington's disease research
Resource: https://www.hdinhd.org/

Genes (170):
ABLIM1, ACYP2, ADARB2, AGBL4, ANK2, ANO4, ARID5B, ARSB, ASIC2, ASTN2, ATP1A3, ATP9A, ATXN7L1, BAZ2B, BCL11A, BICD1, BRINP3, CACNA1A, CACNA1C, CACNA1D, CAMTA1, CBX4, CDH12, CDH18, CDK14,
CELF4, CHD9, CMIP, CNTN6, CNTNAP5, COL25A1, CSMD2, DGKG, DLC1, DMD, DNAAF9, DNAJC6, DOK6, DPP10, DSCAML1, DYNC1I1, EBF1, EDIL3, EEFSEC, EHBP1, EIF4G3, ENAH, EPHA6, ERBB4, ESRRG,
EXOC6B, FOXN3, FRMD4A, FRMD5, FSTL5, GAB2, GAB4, GABRB2, GALNT16, GARNL3, GMDS, GPC6, GPM6A, GPR149, GREB1L, GRIA1, GRIP1, GRM8, HCN1, HECW1, HIVEP3, HTR2C, ILDR2, KCNH1, KCNH7,
KCNIP4, KCTD8, KHDRBS2, KIAA0825, KIF26B, KIF5A, KLF12, LDB2, LHFPL3, LMO3, LPP, LRFN2, LRP1B, LRRTM4, LSAMP, MAGI1, MAGI2, MEIS1, MGAT4C, MGLL, MT-ATP6, MT-CO1, MT-CO2, MT-CO3, NAGK,
NELL2, NOVA2, NPAS3, NR3C2, NRG3, NRXN1, OLFM3, ONECUT2, OSBPL10, PBX1, PCDH10, PCDH11X, PCDH11Y, PCDH9, PDZRN4, PID1, PLEKHM3, POLR2A, POU6F2, PPFIA2, PPP2R3A, PRICKLE2, PRKAR1B, PTCHD4, RALGPS1,
RALYL, RBFOX3, RIMBP2, RNF180, ROBO1, RUNX2, SCAPER, SCN9A, SEMA6D, SETBP1, SFMBT2, SGCD, SGCZ, SLC4A10, SLC9A9, SNRPN, SNURF, SRGAP3, SRRM4, STMN2, STRIP2, STXBP5L, STXBP6, SVOP, SYN3,
SYNDIG1, SYP, TCF4, TENM1, TENM3, TMEM117, TMEM178B, TNR, TNRC6B, TOX, TRPC7, UBE3A, UPP2, USP29, UST, VAV3, VSNL1, WDFY3, ZBTB20, ZFHX3
